# KHDC1

Organism: Homo sapiens
Source: CM4AI KOLF21J CRISPRi Gene Perturbation Atlas, Harmonizome

Up-regulated genes (207):
MS4A13, LRRC55, MYH6, UBE2QL1, CACNG3, BCL2L15, RHOJ, OVOL3, VIT, PAX8, UTS2R, AIPL1, SRP19, ASCL5, HKDC1, PDZD4, SLC46A1, TTLL2, PSMC4, TRIM15, ADAM18, SLC5A7, PRSS33, MMP12, TRPM1,
FAM156B, NOTO, RPL26, POMGNT2, SAMD9, BNC1, SULT1C4, NFKBIB, GLYATL3, NME8, OR2L2, POLDIP2, PRPH, P2RX3, TRDN, TAF9B, FAM229A, TTC34, NGB, SERTAD3, FAM229B, TUBA4B, KCNT1, FANCD2OS, CSTA,
YY1, LPAR5, ADNP2, NIPAL4, FPR2, MPIG6B, YIPF7, PRTN3, TESK1, LZTS1, C1QL2, ECE2, GFRA3, CLRN2, TXNDC16, SLC22A24, PPP1R3G, LRRC3C, SGCZ, APOBEC4, C2CD4B, ZNRD2, TWIST1, LRRN4CL, HMGN3,
COL21A1, PDE1B, ZDHHC15, CLCA1, KRT222, SLC8A3, GDF7, FNDC11, BSX, SLC7A4, ICAM5, LOC112694756, CIMIP6, LIX1, PCGF6, RDH8, HAO2, LORICRIN, CISH, ENPP6, SCIMP, TAS2R19, ACP7, MYLK2, SH3TC2,
GLRA3, CITED1, POTEI, TSSK6, ABCA10, ANKRD55, ADORA3, DNAJC5G, PADI1, PRCD, SEL1L2, GALNT5, CTSZ, TM4SF1, CDH12, MMP3, NPPA, FLRT3, MISP, RNF17, LMOD2, DNAAF5, C3orf80, SYCP2L, ROM1,
MSRB1, S100A14, HIC1, FAM209A, CLEC4G, MAP3K7CL, LARP1, OMG, CD37, AHSG, CD33, LIPH, RESF1, PRICKLE4, TAFA3, DDX39B, MRPL21, TMEM131, MYOM3, ITPKA, TNFRSF6B, CD6, TMEM217, TPTE2, OR56B1,
KLHL30, TRAF3IP3, TMPRSS6, EVPLL, ACTMAP, CLIP4, RABL3, PDYN, IL18R1, OLIG2, FZD6, ARHGAP30, PCDHA11, F2RL3, CLDN14, P2RY2, TULP4, PDE6C, CCR7, DDX5, GRAP2, GFRA2, DCLRE1B, PSMA8, CLEC4A,
CDK14, MST1, PSCA, NKPD1, NAA50, H3-5, CYP3A43, GCNT3, CD274, LYPD6B, RNF39, H2BC15, NYX, XPO6, RFPL2, CSNK2A3, PAQR8, SDHAF3, TAF8, GNG5B, NPB, CCDC160, CFAP45, HLA-DPA1, ELOVL6,
SYNJ2BP, ZBTB42, DLK2, DPH3, MORN5, ARSF, IMPG2
